Organism: Homo sapiens
Source: Enrichr library Proteomics Drug Atlas 2023
Set type: proteins whose abundance changes after treatment with a compound
Resource: https://www.nature.com/articles/s41587-022-01539-0

Up-regulated or higher (141):
TIGD5, CYBRD1, ZSCAN20, METTL22, CR2, NHSL1, MARCHF6, ATXN2, ITGB3BP, CENPP, SPOP, SAP30L, NPRL3, CKM, LRIG3, USP30, CBX7, TNXB, GTF3A, ZNF646, CCDC14, KCTD20, ZNF385B, CDKN3, ONECUT3,
CRYBG2, ZNF776, ZNF341, GEMIN6, KCTD17, YIF1B, MCL1, CHSY1, SMIM19, EME1, NPRL2, ROBO3, GON7, ARSK, LSM10, PLEKHG6, CERK, B4GALT5, EMC10, MUS81, ZNF324, CCDC77, TRMT2B, TMCO4, SHC4,
PDSS1, THEM4, HBA1, RCHY1, MYORG, HOXA9, SLC9A1, ZFAND3, CCDC138, CASZ1, NFE2L1, ACTR3B, ZNF551, NAGPA, ZNF76, PAQR7, FSTL1, SGMS2, TNS2, CD55, FBXW4, SP1, SDCCAG8, ARID5B, RTN1,
EEF1A1, GAS2L1, CDCA4, FARP2, ISL2, ZNF304, PJA1, FDFT1, HOXA10, ABAT, TMEM39A, ABHD3, DIRAS1, FOXC1, TTBK2, ZNF691, TMEM9B, ATP8B3, HIVEP2, TNS1, MIEF1, PLCD1, ZNF805, PLEKHN1, SH3RF2,
AMD1, SIAH1, ANTKMT, ALKBH8, BRMS1L, ZBTB8A, MRPS12, RPP21, MTERF1, HES1, SLC10A4, SMCR8, GALNT4, NCOR1, RUBCN, PLK2, NOLC1, ABHD18, LMLN, C2CD3, ING2, MAP3K11, ABCC3, DMWD, SQSTM1,
SRD5A3, OBSL1, MCOLN3, TFAP4, SUPT4H1, FOSB, TMPO, DIPK2A, TRIM36, BBS9, CDPF1, CLCN2, RASSF3, TBC1D30, PARP16, RBP1

Down-regulated or lower (145):
AMPD1, CLASP2, MROH6, FYRD1, ALDH1A1, TYSND1, SH2D5, TMEM94, RAD52, TDRKH, VMA22, PPP2R2D, CCDC18, PLSCR3, PCSK9, ATF6B, BLOC1S2, CSNK1G3, JPT1, LAMTOR2, FAM161A, ASAP3, TEN1, ATE1, SIDT2,
HSBP1, CFAP410, LRP4, HIKESHI, GCH1, NFKBIE, FGF2, DPY19L4, GRAMD2B, FNIP1, SET, BHLHE40, LSM5, MT1F, LRP5, NR1D2, AUNIP, PARP3, ZNF263, HYLS1, PRF1, ICAM5, CRTC1, TMEM39B, EGR1,
BCL6, PIP, LENG9, CTNNAL1, ZNF195, RELT, SGSM1, PRSS8, OTUB2, DDX60L, PDE3B, NEB, TMUB2, SEMA4G, ARHGEF28, S100A14, FMNL3, ZNF236, TSPAN3, B2M, SLC38A12, FAM53C, TOB1, NUDT18, CYB5A,
CD63, NDRG2, TLCD4, MIS12, TNFRSF12A, ANKRD26, ATXN7L3, FIZ1, ZRANB1, CROCC2, ERC2, UNKL, RCAN3, FAM241B, SLC41A2, ATG10, LPIN1, LARP6, RNF145, DEPDC1, MCM9, SKIL, WDR73, MED10, FURIN,
TAF1D, RETREG2, MYOM2, MLYCD, KLHL25, LDB1, EPHA1, ZBTB44, ATF3, ABCD1, PBX3, TMEM98, RPGR, DEPTOR, JRK, HSPA14, KMT2E, CHSY3, MALSU1, ZBTB6, LACC1, TIMM9, SH3BP2, EPG5, ZCCHC10,
SPATA2, ZFYVE28, FCHSD2, PIGA, PLEKHG2, VASN, TYRO3, CLASP1, P3H4, ABCA3, GKAP1, CETN1, CIC, ALKBH7, SEPSECS, RGPD8, B3GNT3, OGG1, TGFB1I1, COMMD6

Gene set: NFPS
